# LJP006 LNCAP 24H-alvocidib-0.12

Organism: Homo sapiens
Source: Enrichr library LINCS L1000 Chem Pert
Set type: genes differentially expressed after treatment with a drug or compound
Resource: https://clue.io/

Up-regulated or higher (148):
CYP2A6, NR2F1, AQP1, MINDY1, PEG10, SERPINF1, LGALS2, TPD52, COL6A1, VEGFA, FOS, MICAL2, CHI3L1, CADM1, TPP1, MXRA7, SPON1, PER2, NDRG2, LGALS3BP, PAEP, FABP5, CD163, ANXA9, SERPING1,
DAB2, C1QB, KDM4B, RAMP1, SPATS2L, EGR1, CYFIP2, IDS, EPCAM, DUSP6, TMEM176B, SH3BGRL, SCG5, DPYSL3, TFPI2, FCGR2C, BCL2L1, QPCT, FRS2, FN1, SDC3, KDM5B, LAMP1, BEX4, HNMT,
GPNMB, EPHX1, FOLR1, SCNN1A, CD14, DEFB1, LST1, H1-2, MAFB, RIOK3, COL6A3, AKR7A3, ALOX5, ADO, CCT2, VAMP8, RGCC, TENT5A, PPP1R16B, HMGN5, MACROH2A1, CRABP2, PTN, C1QA, COL4A5,
PRSS2, NACC2, LYPD1, SERPINA1, IGFBP5, THBS1, MDM2, AIF1, ESR1, SLCO2B1, AGT, GAB2, FOXO1, TYROBP, HLA-DQA1, SESN1, AREG, SGK1, MIR22HG, IFITM1, TMEM45A, ZMAT3, YTHDF1, RALGDS, C6orf62,
GADD45A, CTSB, SLC7A7, WT1, VSIG4, DNAJC6, GABARAPL1, SDC2, PHLDA1, MMP1, FPR3, LYN, MAFF, FKBP1A, ECHDC2, PLAU, LGALS3, PTGS1, PLAT, GPM6A, APOE, TIMP3, CST3, TTC3, ATF3,
RGL1, DST, GLUL, ASCL1, CDKN1A, CAPZB, RIDA, LTA4H, TRAM1, GPX3, TNFRSF21, LAMP2, FCER1G, SNX10, RBP1, RAP2C, ALDH5A1, TPM4, CPB1, PLTP, CDK5R1, PCK1, EGR2

Down-regulated or lower (112):
ABLIM1 ACLY ADGRG2 ADGRG6 ADRB2 AGTR1 AKAP1 AKR1C1 AKR1C2 AKR1C3 ALCAM ALDH3A1 ALG6 AMD1 APOD ATF5 ATP1B1 BAZ1A CALML5 CCN3 CCNA2 CCNB2 CDC20 CDC25B CEACAM5
CEBPA CENPU CKAP4 CKS2 CSGALNACT1 CSPG4 CTBP2 DDX18 DEPP1 DKK1 DLGAP5 DNAJA1 ECT2 ERBB2 EZH2 FEN1 GCH1 GPX2 H2AX HMGB1 HOXC6 HPGD HSPA8 ICAM2 IGF1R
IGL IMP3 ISG20 ITGA6 JCHAIN KDELR3 KEAP1 KLF2 KLHL9 LBR LIMCH1 LMNB1 LXN MB MBNL1 MEGF9 MELK MET MFHAS1 MGAT2 MPZL1 MTUS1 MUC5B MYBPC1 MYC
NEDD9 NFIB NKX3-1 ODC1 PARP2 PIP5K1B PLCB4 PLPP3 PNP POLE2 PRC1 PRPF4 PSMD11 PSMG1 PTPN3 RASA1 S100P SIK1 SLC12A2 SLC7A1 SNAP25 SORBS2 TBPL1 TIMM17B TLCD3A
TMEM97 TMPO TOP2A TRIM16 TRIM29 TSC22D1 TUBB4B VGLL4 ZDHHC6 ZFP36L2 ZHX2 ZW10
